# CPC009 HCC515 6H-BRD-K18724229-10.0

Organism: Homo sapiens
Source: Enrichr library LINCS L1000 Chem Pert
Set type: genes differentially expressed after treatment with a drug or compound
Resource: https://clue.io/

Up-regulated or higher (55):
- ACKR4 (atypical chemokine receptor 4)
- ADD3 (adducin 3)
- AKIRIN2-AS1
- AKR1A1 (aldo-keto reductase family 1 member A1)
- ALDH1A3 (aldehyde dehydrogenase 1 family member A3)
- AMDHD2 (amidohydrolase domain containing 2)
- ANGPT2 (angiopoietin 2)
- APRT (adenine phosphoribosyltransferase)
- ATF4 (activating transcription factor 4)
- ATP2A3 (ATPase sarcoplasmic/endoplasmic reticulum Ca2+ transporting 3)
- BTBD7 (BTB domain containing 7)
- BTD (biotinidase)
- CA4 (carbonic anhydrase 4)
- CAPRIN1 (cell cycle associated protein 1)
- CASP6 (caspase 6)
- CCND3 (cyclin D3)
- CD44 (CD44 molecule (IN blood group))
- CEP290 (centrosomal protein 290)
- CIB2 (calcium and integrin binding family member 2)
- CILP (cartilage intermediate layer protein)
- CSK (C-terminal Src kinase)
- CYFIP1 (cytoplasmic FMR1 interacting protein 1)
- DLK2 (delta like non-canonical Notch ligand 2)
- EGLN1 (egl-9 family hypoxia inducible factor 1)
- EPS8L1 (EPS8 signaling adaptor L1)
- ETHE1 (ETHE1 persulfide dioxygenase)
- FBXL6 (F-box and leucine rich repeat protein 6)
- FGFR2 (fibroblast growth factor receptor 2)
- GET1 (guided entry of tail-anchored proteins factor 1)
- GM2A (ganglioside GM2 activator)
- GNRHR (gonadotropin releasing hormone receptor)
- GRIP2 (glutamate receptor interacting protein 2)
- GRM1 (glutamate metabotropic receptor 1)
- GTF2E2 (general transcription factor IIE subunit 2)
- GYG2 (glycogenin 2)
- HBS1L (HBS1 like translational GTPase)
- HDAC6 (histone deacetylase 6)
- HHLA1 (HHLA1 neighbor of OC90)
- IER3IP1 (immediate early response 3 interacting protein 1)
- IGFBP1 (insulin like growth factor binding protein 1)
- KDM4A (lysine demethylase 4A)
- LMF2 (lipase maturation factor 2)
- MCTP1 (multiple C2 and transmembrane domain containing 1)
- MKNK1 (MAPK interacting serine/threonine kinase 1)
- MROH9 (maestro heat like repeat family member 9)
- NPAS2 (neuronal PAS domain protein 2)
- PHGDH (phosphoglycerate dehydrogenase)
- PTGES (prostaglandin E synthase)
- SHB (SH2 domain containing adaptor protein B)
- STUM (stum, mechanosensory transduction mediator homolog)
- TAF6 (TATA-box binding protein associated factor 6)
- TCF12 (transcription factor 12)
- UTP14A (UTP14A small subunit processome component)
- YWHAE (tyrosine 3-monooxygenase/tryptophan 5-monooxygenase activation protein epsilon)
- ZCCHC24 (zinc finger CCHC-type containing 24)

Down-regulated or lower (88):
- ABCA5 (ATP binding cassette subfamily A member 5)
- ABCD3 (ATP binding cassette subfamily D member 3)
- ABR (ABR activator of RhoGEF and GTPase)
- ADAM17 (ADAM metallopeptidase domain 17)
- ADSS2 (adenylosuccinate synthase 2)
- AFF1 (ALF transcription elongation factor 1)
- AGPAT1 (1-acylglycerol-3-phosphate O-acyltransferase 1)
- AKAP13 (A-kinase anchoring protein 13)
- ALDH18A1 (aldehyde dehydrogenase 18 family member A1)
- ARHGAP25 (Rho GTPase activating protein 25)
- ARHGEF17 (Rho guanine nucleotide exchange factor 17)
- ASMTL-AS1 (ASMTL antisense RNA 1)
- ATP2B1 (ATPase plasma membrane Ca2+ transporting 1)
- ATP6V0E1 (ATPase H+ transporting V0 subunit e1)
- AURKA (aurora kinase A)
- BEX4 (brain expressed X-linked 4)
- BMP2K (BMP2 inducible kinase)
- BNIP3L (BCL2 interacting protein 3 like)
- BZW1 (basic leucine zipper and W2 domains 1)
- C2CD2 (C2 calcium dependent domain containing 2)
- CACTIN (cactin, spliceosome C complex subunit)
- CASP3 (caspase 3)
- CAV2 (caveolin 2)
- CCL5 (C-C motif chemokine ligand 5)
- CGGBP1 (CGG triplet repeat binding protein 1)
- CISD1 (CDGSH iron sulfur domain 1)
- COA3 (cytochrome c oxidase assembly factor 3)
- COASY (Coenzyme A synthase)
- DBR1 (debranching RNA lariats 1)
- DDX31 (DEAD-box helicase 31)
- DNAH6 (dynein axonemal heavy chain 6)
- DNASE2 (deoxyribonuclease 2, lysosomal)
- DUT (deoxyuridine triphosphatase)
- EDA (ectodysplasin A)
- EDNRA (endothelin receptor type A)
- EDNRB (endothelin receptor type B)
- EEF1E1 (eukaryotic translation elongation factor 1 epsilon 1)
- EHMT1 (euchromatic histone lysine methyltransferase 1)
- ELAVL1 (ELAV like RNA binding protein 1)
- ELN (elastin)
- ERAP1 (endoplasmic reticulum aminopeptidase 1)
- EXO5 (exonuclease 5)
- FAM120A (family with sequence similarity 120 member A)
- G6PC2 (glucose-6-phosphatase catalytic subunit 2)
- GARRE1 (granule associated Rac and RHOG effector 1)
- GGT1 (gamma-glutamyltransferase 1)
- GORASP2 (golgi reassembly stacking protein 2)
- HDC (histidine decarboxylase)
- HESX1 (HESX homeobox 1)
- HNF4A (hepatocyte nuclear factor 4 alpha)
- IL17RC (interleukin 17 receptor C)
- IL27RA (interleukin 27 receptor subunit alpha)
- ITGB3BP (integrin subunit beta 3 binding protein)
- JADE2 (jade family PHD finger 2)
- KAZALD1 (Kazal type serine peptidase inhibitor domain 1)
- KIF14 (kinesin family member 14)
- KPNB1 (karyopherin subunit beta 1)
- KRT5 (keratin 5)
- L1CAM (L1 cell adhesion molecule)
- LDAH (lipid droplet associated hydrolase)
- MARK1 (microtubule affinity regulating kinase 1)
- MBD1 (methyl-CpG binding domain protein 1)
- MTCL1 (microtubule crosslinking factor 1)
- MTMR2 (myotubularin related protein 2)
- NR0B2 (nuclear receptor subfamily 0 group B member 2)
- NUDT7 (nudix hydrolase 7)
- NUS1P3 (NUS1 pseudogene 3)
- PEX11A (peroxisomal biogenesis factor 11 alpha)
- PHKB (phosphorylase kinase regulatory subunit beta)
- PPP1R14B (protein phosphatase 1 regulatory inhibitor subunit 14B)
- PPP2R5D (protein phosphatase 2 regulatory subunit B'delta)
- PYY (peptide YY)
- RBPJ (recombination signal binding protein for immunoglobulin kappa J region)
- RECK (reversion inducing cysteine rich protein with kazal motifs)
- RFC2 (replication factor C subunit 2)
- RGS10 (regulator of G protein signaling 10)
- RRN3 (RNA polymerase I transcription factor RRN3)
- SIGLEC7 (sialic acid binding Ig like lectin 7)
- SMNDC1 (survival motor neuron domain containing 1)
- SMYD3 (SET and MYND domain containing 3)
- SPAG7 (sperm associated antigen 7)
- SYDE1 (synapse defective Rho GTPase activating protein 1)
- TP53BP1 (tumor protein p53 binding protein 1)
- WASHC4 (WASH complex subunit 4)
- WWOX (WW domain containing oxidoreductase)
- XBP1 (X-box binding protein 1)
- XPNPEP2 (X-prolyl aminopeptidase 2)
- ZNF148 (zinc finger protein 148)
